Organism: Homo sapiens
Source: Harmonizome dataset LINCS L1000 CMAP Chemical Perturbation Consensus Signatures
Set type: small molecule perturbation
Association: gene-small molecule associations by differential expression of gene following small molecule perturbation
Measurement: gene expression by L1000 assay

Increased expression (178):
CRIP1 HPCAL1 SLIT1 ARID5B NAGPA RHOF IER3 DDIT4 EFNB3 NFKBIE NOP14 PYGO1 CDA ABCC1 TMEM268 RAB11FIP5 COL9A3 KRT33A TGFBI METTL9 NOP53 DNPEP CD55 IL36R CRIP2
GUF1 KIF5C PCNX2 IL17RC BHLHE40 BCL3 NCK2 TWNK ADGRG1 LDLR AQP3 GCNT3 MAFF FOSL1 REL RIPOR1 PIGT SLURP1 SH3TC1 CAMK1D RPL3L CCDC92 GNPDA1 UPP1 PRELID3A
MNT PLCG1 CPA4 TMEM127 AMDHD2 MALL SLC13A2 WNT1 STRA6 ACE CIDEC BAIAP2 CRCT1 TMC5 PROCR CLDN18 DIO2 TMEFF1 SPINK5 HSPBAP1 TBC1D22A CRY1 KRT33B RAB5IF LYPD3
CEBPB TSPAN14 RAMP3 MXD4 DUSP8 DGAT1 AQP7 SERHL2 MCL1 BFAR ANKRD28 IDUA QKI G6PD EEF1D CHRNA9 CLUHP3 FAM215A NINJ1 CLEC16A DSG1 OR7E14P OVOL1 DNAJC2 VPS37B
EMP3 PNMA2 HTR7 LTBR PARN SFMBT1 PCDHA5 KLK13 FN1 LIF FOXD1 KDM6B DDX10 WIF1 SEMA4F ARHGEF40 PI4K2A IFNGR2 LGALSL PPARG TAGLN2 ARHGEF2 DNASE1L1 MIA SORBS3
CYP51A1 SLC35H1 ALOX12B SDF2L1 RPS27A NFIB PGAP6 MAST4 IGF1R BTNL8 POMT2 TMEM208 TNFRSF12A CLDN15 CTNS FASN RGS6 CTSA ARAP3 NECAB3 MPDZ TRIM9 PTK6 TSPAN3 PEX26
JUND PRKAR1B SCNN1B LORICRIN MUC5AC CIB2 HMGCS1 ZNF189 KCNAB3 MPHOSPH8 CRNN TCF7L1 PHKG1 ADAMTSL2 COQ7 ADGRE5 SLC38A7 GOLM1 BTRC TNFRSF21 GNS SPINT3 CYP2F1 KAZALD1 STC2
TYRP1 AGR2 OPLAH

Decreased expression (215):
TOP2A NUP133 DRD1 DEPDC1 BUB1 PRRC1 TARDBP KIF2C IRAG2 RARS1 RACGAP1 GPR6 SLCO1B1 ZNF451 PIK3R4 UFL1 ANKRD6 MSH6 ANKRD27 CKAP5 UNC5C MYCBP2 CXCL10 MAP3K5 KIF20A
NDC80 SUMO1 KIFC1 CDC27 FNBP1 PTTG1 GLG1 DEPTOR PLEK TPX2 PRC1 PSMC1 GBP1 DDHD2 NSD3 CHST4 WRAP73 RAD21 RRM2 ANKRD46 CDC23 MEIS1 ADH1A TAF2 INTS8
TRIM21 API5 NOL11 OPA1 FEN1 RTP4 WT1 WIPF2 TBC1D29P SMG8 CCNA1 AURKA CDCA8 C2 COPB1 SENP5 CPSF4 CCNB1 FOCAD GCLC OVGP1 HADHB NCOA3 GNPAT PSMD3
TTK PSMD12 RIC8B GNB5 CENPF CDH1 BACE1 HAO1 XPO1 PPP1R12A IFIH1 DIRAS3 VDAC3 CDK14 PRAMEF10 CILP PBX3 ASF1B NRG1 DSCC1 TMOD1 GOLGA5 TMCC2 ANKRD13C-DT DLGAP5
DDX1 PLPBP CDC20 PSRC1 AKR1C4 HLTF POLD3 CCDC28B NBR1 LMNB1 LECT2 KIDINS220 HTR1F HTR6 HARS1 IK MASP2 DHX16 CCNB2 EED CSTF3 ALAD COPS4 CCR2 CDK1
UVRAG SLC10A1 CCDC81 GRAMD2B RGN PSMC2 BRD8 KPNA2 DHFR RAF1 INCENP ZNF415 SENP6 SLAMF1 AUNIP ARHGAP22 MRPL39 EYA3 FCHSD2 PRKCI KIFAP3 CYSLTR2 HMMR MRPL22 FGF7
F13B RNGTT S100PBP MYBPH SP4 SYPL1 ENDOD1 UBE2C PPFIA1 LRRC8D TMPO PLSCR1 SPTA1 FAM50B TBK1 RAD23A ANGPTL3 RSAD2 HPS6 RHOT1 CFHR2 AOX1 CDK13 ERLIN2 NUSAP1
TROAP NID2 SLC23A2 C6 PTTG3P POLR3B DICER1 ABCB6 CMAHP CCR5 RBL2 CKAP2 RPS6KC1 DPY19L4 SCGB2A1 FADD ADCYAP1 NXF3 NEK2 ERCC6L SORL1 RNF34 IFIT1 KIF4A CD22
SAA4 FEM1B ATP13A3 DDB1 USP48 CTR9 ARL2BP HSD17B3 CCT8 FBXO34 STIL KIFBP SMC3 ATP2C1 EIF2B3

Set: BRD-K52354895
